autism spectrum disorder DOID-0060041 human GSE25507 sample 1023
Homo sapiens, Enrichr library Disease Perturbations from GEO

Study: GSE25507
Set type: genes differentially expressed in disease samples or models against controls
Resource: http://www.ncbi.nlm.nih.gov/geo/

Up-regulated or higher (327):
ABCA7, ACADVL, ACTB, ADAM8, ADAR, ADGRE5, ADGRG1, AKNA, ALOX5AP, AMPD2, ANXA1, AP1G2, APBB1IP, APLP2, ARCN1, ARHGAP17, ARHGAP25, ARHGAP30, ARHGAP4, ARHGAP45, ARHGAP9, ARHGEF18, ARPC2, ARPC5, ARRB2,
ATF4, ATG2A, ATP5F1A, ATP5F1B, ATP6AP1, ATP6V0C, ATP6V1B2, ATP6V1E1, B4GALT5, BAG6, BPI, BTG2, BTN3A2, C4BPA, CALCOCO1, CAP1, CCDC88B, CCL4, CCNDBP1, CCNI, CCT5, CD247, CD300A, CD3E, CD53,
CD74, CDC25B, CDK5RAP3, CFL1, CFP, CHI3L1, CHMP2A, CLC, CNN2, COPS3, CORO1A, COTL1, CS, CSF3R, CSK, CSNK1D, CTDNEP1, CTDSP1, CTDSP2, CTSA, CTSS, CTSW, CX3CR1, CYAT1, CYB561A3,
CYP27A1, DDX39B, DDX5, DEFA3, DEFA4, DENND2D, DENND4B, DGKA, DGKD, DOK2, DPEP2, EEF1A1, EFHD2, EIF1, EIF3CL, EIF3D, EIF3H, EIF3K, EIF4H, EVL, FCGR3A, FCGR3B, FCMR, FCN1, FGD3,
FGFBP2, FGR, FLNA, FLOT1, FMNL1, FOS, FRAT1, FRAT2, GDI1, GDI2, GNAS, GNLY, GPI, GRN, GSDMD, GUCD1, GZMA, GZMB, GZMH, HBG2, HDAC1, HERPUD1, HGS, HK1, HLA-A,
HLA-B, HLA-C, HLA-DRA, HLA-DRB1, HLA-J, HLX, HMGN1, HMGN2, HNRNPA1P10, HSP90AA1, HSP90AB1, HSPA6, HSPA8, ICAM3, IGHG2, IGK, IGLV1-44, IGLV2-23, IL10RA, IL2RB, IL2RG, IL32, IRAG2, IRF7, IRF9,
ISG15, ISG20, ITGA5, ITGAL, ITGB2, ITK, JUND, KIF21B, KLRB1, KLRF1, LASP1, LCK, LCN2, LCP1, LENG8, LILRA6, LILRB3, LOC399491, LPAR2, LPCAT1, LRCH4, LSP1, LTF, LYZ, MAEA,
MAST3, MGAT1, MGRN1, MICAL1, MMP9, MOB3A, MRPS6, MSN, MT-ATP6, MT-CO2, MT-ND2, MT-ND4, MT2A, MTCH1, MX1, MX2, MYH9, MYO1F, NCF1, NCF1C, NCF2, NFE2, NHERF1, NINJ1, NKG7,
NLRC5, NPIPA1, NPIPB5, NRGN, NXF1, OAS1, OASL, P2RX5, P2RY8, PABPC1, PARP4, PARVG, PCBP1, PCED1B, PF4, PFN1, PGGHG, PI4KAP1, PIK3CD, PILRA, PILRB, PISD, PKD1P1, PKM, PLAAT4,
PLAC8, PPBP, PPIA, PPP1CA, PPP1R18, PRF1, PRKCD, PRKCH, PRKD2, PSMB10, PSME1, PSTPIP1, PUF60, QARS, RAB24, RAC2, RAF1, RAP1B, RASSF2, RASSF5, RBM23, RETN, RGL2, RGS18, RGS2,
RNF19B, RNF44, RPL19, RPL23A, RPL3, RPL4, RPL6, RPL7A, RPL8, RPN2, RPS24, RUNX3, SASH3, SCO2, SELPLG, SEMA4D, SHISA5, SIGIRR, SIPA1, SLA, SLC25A3, SLC44A2, SMAP2, SNRNP70, SPON2,
SQOR, SRSF2, STAT6, STK10, SULF2, SUSD6, SYTL1, TALDO1, TBC1D10C, TBX21, TCIRG1, TCL1A, THEMIS2, TLE5, TLR2, TMBIM6, TMC8, TMEM140, TNFAIP2, TNFRSF1A, TNFRSF1B, TPP1, TPT1, TRANK1, TRBC1,
TRBC2, TRGC2, TRIM28, TSC22D3, TUBA1B, TUBA1C, TUBA4A, TUBB, TUBB1, TXNDC5, TYK2, UBA1, UBA7, UBE2L6, UCP2, VIM, WAS, WASH2P, WASH3P, WASH7P, WASHC1, WBP2, YBX1, YPEL3, ZNF467,
ZNFX1, ZYX

Down-regulated or lower (273):
MNDA, CIAO2B, RPL36A, R3HDM4, GLRX, EEF1B2, S100A11, CSNK1G2, RNASET2, RPS20, RPL18, CYTIP, CD37, RPS5, RPS2, GNG5, AQP9, EVI2A, RPS18, PLP2, TMBIM4, LAPTM4A, IFI6, PTMA, NAMPT,
RPL24, LYSMD2, TRAPPC8, QPCT, KLF2, GCA, GYG1, RGL4, CAPZA2, RTN3, FAU, RPL35, ARPC3, SNX18, SPCS1, NDUFC2, OPHN1, ATP6V0E1, RNF13, RPL34, LYST, CMTM2, RPL17, COX5B, NQO2,
RPS9, PLBD1, PROK2, ATP5PF, NPM1, LAMTOR1, IFIT2, OAZ2, IL6R, IFITM3, SNHG8, NEK7, CYBA, RPL38, TMA7, COX8A, COXFA4, SDCBP, NIBAN1, TMEM123, YWHAB, NEDD8, MT-CO1, HBB, TYROBP,
LMNB1, PI3, UBL5, TMSB4X, RPS27, VASP, BCL11B, PRKAR1A, GIMAP2, HSPA1A, MIF, LILRA5, FPR1, LINC01000, CCR1, CPVL, HSD17B11, FCER1G, H3-3B, RPL27, CRIP1, TMEM176B, TMEM176A, CXCR2, NDUFB1,
SAT1, OAT, C19orf53, RPS26, C12orf57, SERPINB1, DEK, HEBP2, RPS7, B2M, MCEMP1, RPL36, ELF1, TMEM71, RPL18AP3, H2AZ1, CLEC12A, HLA-DPA1, ADM, GABARAP, RPS29, RPL27A, PAPSS1, EMP3, KCTD12,
RHOG, FTL, IL18RAP, RPL35A, SNRPF, GNAI2, LAMTOR4, S100A8, CLIC1, HLA-DRB5, ZNF217, RPL9, RPL36AL, HCST, LYN, GAS5, COX6B1, MORF4L1, EIF3L, RPL13A, ARF5, RPL21, RAB10, CKLF, SRGN,
RPS14P3, SNX3, UQCRQ, SUMO2, H2AC19, S100A12, NDUFA3, LBR, HLA-DRB3, CMTM6, KLHL2, LYPLA1, UQCR11, CAPZB, ARLN, IFI30, RSPH10B2, C5AR1, NDUFA1, CD52, S100A6, LOC727820, RPLP1, IL7R, CSF2RB,
UQCRH, OSBPL8, H3P6, IFITM2, NOP10, NAGK, PPT1, BASP1, RAB27A, TSPO, TNFSF13B, BTG1, SNRPG, LOC100505937, AGTRAP, COX7A2, LY75, LTB, RYBP, NFKBIZ, NFKBIA, FKBP5, MZT2A, CD177, MICOS13,
RPL10A, VNN2, JAML, LY96, RPL22, ITM2B, ERH, OST4, SLPI, RPS27A, NEAT1, TOMM7, OAZ1, ATP6V0D1, RPS25, VSIR, ATP6V1A, RPS8, MT-ND3, GNG10, RPS21, RPL29, NARS1, ANXA3, TXN,
HIF1A, CXCR1, FTH1P5, IFITM1, RNASEK, RPL13AP6, DPYSL2, RPL41, TRIR, S100P, TDP2, HIGD2A, SNRPB, S100A4, CYSTM1, HBA1, ADD3, CST7, CARD16, S100A9, LINC01002, RPS11, TUBA1A, RABAC1, ATP5MC2,
ISCU, TMEM154, PGLYRP1, GPX1, PPIB, CEBPB, LGALS1, ANP32A, RPLP0P6, RPS19, RPS14, TNFAIP8, ACSL1, SSR4, LTA4H, TNFAIP6, CRLF3, POLR2J, CLEC4A, NPTN, SNRPD2, CDKN1B, LAPTM5
